TP53INP2
Homo sapiens, Harmonizome dataset CM4AI KOLF21J CRISPRi Gene Perturbation Atlas

tumor protein p53 inducible nuclear protein 2.  (NCBI Entrez Gene Database, 58476)

Set type: gene perturbation
Association: gene-gene perturbation associations by differential expression of gene A following perturbation of gene B
Measurement: gene expression by RNA-seq

Increased expression (240):
CCDC17, TRIP4, LIPN, NPPB, PPBP, DNASE1L3, ADRB2, SIRPB2, OR2AG1, TKTL2, MUC5B, PAX6, CARD18, SLC6A3, TMIE, GRXCR1, USH1G, MEP1A, WEE2, CFHR1, SIX1, TMPRSS11F, UPK3B, LY86, EQTN,
SLBP, MUSK, TDRD9, EDDM3A, MROH2B, UBA7, TCP11, DLL4, MUC21, TRUB1, BFSP2, CAPS, RASSF2, ZNF556, TNFRSF9, SSTR5, DIRAS2, TNFSF10, TAL1, HSPH1, TRIM74, SLC9C2, RFPL3, SUSD2, ADGB,
GCKR, MYO1G, SPMIP7, H2BC1, SLC7A13, GBP4, MCHR1, GPR35, PNLIPRP2, SPRR2A, PKD2L1, TBC1D3L, MYZAP, TRIM31, NSMCE3, H1-6, LITAFD, WASL-DT, WASH8P, NOTCH2NLB, H4C12, RHEX, ACP4, VXN, CABCOCO1,
VEGFD, TMEM275, WDR64, GRAP, LRRC71, CELA2A, S100P, HEBP1, SLC9A4, PGF, LOC128125816, GOLGA7B, DAO, CHRD, CLDN5, GPR85, ABCB11, GNB1L, ZNF705A, KL, SDR16C5, MS4A5, MROH5, FAM107A, LTF,
LTB, DLK2, BEST3, CLDN9, SLC7A4, HGFAC, FAM177B, MORC1, ALAS2, GLOD5, DGCR6, DUOX2, LRRIQ3, TRADD, NGB, HS3ST6, ONECUT3, PSORS1C2, SP100, POU3F2, ABCA13, ACKR1, ACSM4, DHRS7C, SLFN12L,
OR1B1, NPFFR1, CDH19, IP6K3, CA5A, LHX5, CASQ1, LAMB3, DRC1, VMO1, GOLGA8M, LY6G6C, DLX6, PRSS38, AICDA, DDI2, POU2AF1, DRD4, VWA3B, IL11, ZCCHC12, TTC16, RGS4, FSHR, OR52N5,
CD19, GAD1, NXF3, SPAG6, GPRC5D, STAP1, DNAH8, SOX30, SERPINC1, NLRP5, EMCN, ASCL3, FAM161B, PODN, PSD2, HEPN1, ABCD2, OVCH1, LST1, SP6, FUT6, ETV2, ABCA4, NRGN, GRAPL,
C10orf90, KCNH3, PACC1, TPTE2, LHFPL1, TBC1D8, LRGUK, PADI2, MSRB2, ZNF497, CCDC159, FZD3, EPHA10, UNC93A, IGSF1, FOXL2NB, SLC35B2, TBKBP1, ESR1, HHEX, THPO, CENPF, PPHLN1, NNAT, HAP1,
RALYL, WFDC10B, VPS41, EGLN3, MAP2K3, UCP2, AURKA, LYPD3, STIL, PODXL2, NTNG1, SPINK5, LTBP3, COPG2, PAGR1, TMBIM1, WTAP, ATP5F1E, CYTH2, DOP1B, C10orf88, CCDC43, SP2, ZFAND4, TNFAIP1,
TRAF1, ZFHX3, NEIL2, SRXN1, MRPL46, NKTR, CABLES1, SLC9A5, TRAPPC13, DARS2, DLG5, IGSF8, BPNT1, GABRA2, ARPP19

Decreased expression (116):
ERGIC3, TMPRSS5, AP1G2, CPB2, ZNF471, ARHGEF12, SERF1B, BGLAP, EHHADH, CYP2B6, IFI27L1, OST4, NSD1, MAGEF1, SLC7A14, POLE2, SLC7A10, CFAP90, STAT2, YIPF6, DNAH1, TBC1D32, AGAP3, ZNF723, CD82,
CEACAM1, GCNA, CCZ1, ZBTB16, TMPRSS6, BRICD5, IL18R1, ALDH8A1, SETD2, TRPC7, SOST, CFAP141, SLC22A1, SPMIP10, MTMR11, ANGPT4, GPR87, OVGP1, AKR1C2, MUC6, C1orf162, RPL18, OVOL3, RDH16, DAND5,
CALHM3, SLC17A8, KLF1, KCNS1, HIGD2A, BCAS1, EFCC1, EFCAB13, RSPH10B2, GLYATL1, AHSG, ADAM29, FAM151A, NAT2, AOC3, APCDD1L, CARNMT1, LINC02610, ZNF217, MED13L, SERPINH1, LSM3, TMSB15C, MAN1A1, PRPF6,
ENDOV, SDK1, PCSK1, LRRC39, FRS3, SCN2A, UBN1, CDC25B, RBM48, GGA1, DECR1, NPY5R, SLX9, MAFK, TCF3, RAD51C, HS3ST4, CXXC4, C12orf56, AP5S1, CD101, ZKSCAN4, XPNPEP3, PDPR, NDUFAF8,
SHC1, RPS19BP1, HSBP1L1, PDE11A, RPL7, MROH7, LIF, CCDC9, PYROXD2, ICA1L, ZNF878, FHL2, IQGAP2, MPST, ZFR2, TNNC2
